Gene set: Olig2 Brain tumor conditional Knockout GSE71493
Species: Mus musculus
Database: Enrichr library RNA-Seq Disease Gene and Drug Signatures from GEO
Study: GSE71493
Set type: genes differentially expressed between conditions of a GEO RNA-seq study
Resource: http://www.ncbi.nlm.nih.gov/geo/

Up-regulated or higher (495):
Bltp2, Abhd8, AC149090, Acox1, Acsbg1, Actn4, Adam12, Adam23, Adamts9, Adcy1, Adgrb1, Adgrg6, Adgrl1, Afap1, Afap1l2, Afdn, Agap2, Agpat3, Ahcyl1, Aldh1a1, Aldh1l1, Aldh1l2, Aldoc, Amigo1, Ank2,
Anxa6, Apc2, Apoe, Aqp4, Arap2, Arhgap21, Arhgap31, Arhgap32, Arhgef12, Arhgef26, Arpp19, Arsb, Atp1a2, Atp2b1, Atp2b2, Atp8a1, Atrx, Atxn7l3b, Azin1, B4galt6, Bag1, BC005537, Bcan, Bche, C1ql1,
C4b, Cracd, Cald1, Calm1, Calm3, Calr, Calu, Camk2a, Camk2n1, Camkk2, Canx, Cap2, Capns1, Caprin1, Cbx6, Ccbe1, Ccnd2, Ccnd3, Ccser2, Cd81, Cdh2, Cdh20, Cdh4, Cdk2ap1, Cdk5rap2,
Chl1, Chn1, Chst7, Clasp2, Clcn3, Clic4, Clic5, Clip1, Clip3, Clstn1, Clu, Cmtm4, Cnn3, Cplx2, Creb3l2, Crip2, Crot, Crym, Cspg5, Csrp1, Cst3, Ctnnb1, Ctsd, Cux1, Cxcl10,
Cyp2j9, Daam2, Dag1, Dbi, Dbx2, Dclk1, Ddah1, Ddn, Ddx17, Dennd2a, Dennd5a, Dio2, Dlg2, Dlg5, Dmd, Dock1, Dock10, Dock7, Dpp8, Dpy19l1, Dscam, Dst, Dusp6, Dync1li2, Dynll1,
Eef1g, Eef2, Efhd2, Egfr, Eif4a2, Emid1, Emilin1, Epas1, Epn2, Eps15, Etnk1, Etv1, Etv5, Ezr, Fabp7, Fads1, Fads2, Fam120a, Fat1, Fbln2, Fbxl16, Fez1, Fibin, Fjx1, Flna,
Flnb, Fmr1, Frrs1l, Fut8, Fut9, Fxyd6, Fzd1, Gabbr1, Gas1, Gas7, Gatm, Gbp2b, Gbp3, Gbp6, Gbp7, Gfap, Glo1, Glud1, Glul, Gm13394, Gm15459, Gm15500, Gnao1, Gnas, Gnb4,
Gng2, Golm1, Golph3, Gpam, Gpd1, Gpm6b, Gpr37l1, Gpt2, Gria2, Gria3, Grin2b, Grin3a, Grk3, Grm5, Gtf2i, H2-Eb1, H2-Q7, H2-T23, H3f3a, Herc2, Hip1, Hmgcs1, Hnrnpul2, Hpca, Hpcal4,
Hsp90b1, Hspa5, Hsph1, Id4, Ide, Ifit3, Ifitm3, Igfbp5, Igsf11, Igtp, Inka2, Ipo7, Itga6, Itga9, Itm2b, Itm2c, Itpr1, Ivns1abp, Jag1, Jam2, Jph4, Kalrn, Kcnd3, Kcnip3, Kcnj10,
Kcnmb4, Kcnv1, Kif1b, Kif21a, Kif5a, Kif5c, Klf3, Kmt2c, Lamc1, Laptm4a, Lbh, Leng8, Lgalsl, Lifr, Limch1, Limd1, Lims1, Lmcd1, Lrig1, Lrp1, Lrp11, Lrrn1, Lrtm2, Macf1, Man2a2,
Map2, Map4, Map4k4, Mapk10, Mapk8ip1, Mapre1, Marcks, Mat2a, Matn4, Mef2c, Mest, Metap2, Mfge8, Mgll, Mid2, Mlc1, Mlec, Mmd2, Mprip, mt-Atp6, mt-Co3, Mtss2, Myh14, Myo10, Myo18a,
Myo6, Nacc2, Nav1, Ncan, Ncs1, Ndrg2, Ndrg4, Nedd4, Nell2, Neto2, Nfia, Nfib, Nfix, Nid1, Nisch, Nkain2, Nnat, Nr3c1, Nrcam, Nrep, Nrgn, Nrxn1, Nrxn2, Nsmf, Ntrk2,
Ntsr2, Nwd1, Nxph1, Oasl2, Ogt, Olfm2, Olig1, Omg, Oxct1, P2ry12, P4ha3, Pabpc1, Pacs2, Palm, Paqr8, Pcnx1, Pdia3, Pdia4, Pdia6, Pdlim5, Pds5b, Pdzd2, Penk, Pfkm, Phactr1,
Piezo2, Pitpnm2, Plce1, Plod1, Plpp3, Plxna2, Polg, Pou3f1, Pou3f3, Ppp1r9a, Ppp1r9b, Ppp3ca, Prex1, Prkar1a, Prrc2a, Prrc2b, Psap, Psat1, Psd3, Ptch1, Ptn, Ptprd, Ptprs, Ptprz1, Pygb,
Qki, Rab31, Rab6b, Rapgef4, Rasa3, Rasgrp1, Rcn1, Reps2, Rgma, Rgmb, Rgs5, Rgs7bp, Rhbdf1, Rhoj, Rhoq, Rlbp1, Rnf213, Rpl10, Rpl13, Rpl13a, Rpl15, Rplp0, Rplp1, Rps15, Rps18,
Rps3a2, Rps3a3, Rps4x, Rps9, Rpsa, Rrbp1, Rsrp1, Rtn1, Sall1, Sall3, Satb1, Scarb2, Scd2, Scrg1, Scrn1, Sec14l1, Selenop, Sema6d, Setd5, Sh3d19, Sh3glb1, Shank1, Sipa1l1, Sipa1l2, Sirpa,
Slc17a7, Slc1a2, Slc1a3, Slc22a23, Slc24a2, Slc25a18, Slc25a23, Slc35f1, Slc38a3, Slc38a6, Slc39a10, Slc3a2, Slc4a4, Slc5a3, Slc6a1, Slc6a11, Slc7a5, Smad5, Smarca2, Snap25, Sncaip, Snhg11, Snx27, Son, Sorcs1,
Sorcs2, Sorl1, Sort1, Spag9, Sparc, Sparcl1, Spats2l, Spire1, Spock2, Spred1, Spry4, Sptan1, Sptb, Sptbn1, Sptbn2, Srgap3, St3gal4, Stmn1, Stox2, Susd5, Syt1, Syt11, Tacc1, Tardbp, Tbx2,
Tcf12, Tcf4, Tead1, Tecta, Tgfb2, Tln1, Tmbim6, Tmem106b, Tmem181a, Tmem229a, Tmem47, Tmod2, Tmsb4x, Tnc, Tnfaip6, Tns3, Top2b, Tril, Trim2, Trim37, Trim44, Tspan5, Tspan6, Tspan7, Ttc3,
Ttyh1, Ttyh3, Tulp3, Ulk2, Vcam1, Vegfa, Vtn, Wnk1, Wsb1, Wscd1, Wwc1, Zbtb18, Zbtb20, Zc3h7b, Zcchc24, Zeb1, Zfp36l1, Zbtb47, Zfp706, Zfp638

Down-regulated or lower (499):
Eif3c, Ptprn, Myrf, Rhoc, Nhsl1, Vcan, Atp6v0c, Ppp2ca, Chrna4, Shc4, Lmo4, Tspan2, Adgrb2, Tubb3, Gltp, Xpr1, Arhgap11a, Tagln2, Ube2s, Tnpo1, Spp1, Zwint, Psmd3, Disp2, Uchl1,
Wsb2, Arnt2, Hhipl2, Hsp90ab1, Rad23b, 6820431F20Rik, Trim35, H2-Aa, Cct7, Tdrd7, Wdr26, Bzw1, Tle5, Epb41l4b, Gm21092, Prkcq, Ctsb, Sv2a, Slc12a7, Txnrd1, Msn, Agap1, Mtcl2, Kank1, Ano6,
Tmem176a, Gaa, Ywhaq, Ubb, Cd93, Etf1, Epb41l3, Lamp2, Plekhb1, Cspg4, Cdc20, Fn1, Pfn2, Srsf5, Mt1, Set, Igfbp3, Irs2, Map7d1, Nap1l5, Ugdh, Bex2, Hspa9, Ipo5, Top2a,
Oxr1, Per1, Tmem63b, Rbp1, Sqstm1, Ptpro, Papss1, Cpd, Unc5c, Actb, Pcdh17, Tpt1-ps3, Fbxo21, Tuba1a, Myo5a, Strap, Pim3, Emp1, Grik3, Cmip, Tmem176b, Odc1, Nsg1, Atp5f1a, Mmp15,
Myo5b, Fus, Sik3, Cs, Sec61a1, Enc1, Hnrnpab, Pdgfb, Akap12, Stk39, Me1, Etv4, H2-D1, S100a10, Stk32a, Psmd2, Rab8b, Matr3, Ewsr1, Srrm1, Anp32e, Samd4b, Nucleolin, Mical1, Col11a1,
Sema3d, Cd9, Actr1a, Ntn1, Klf6, Arf1, Sdc4, Itgav, Slc2a1, Egr1, Itgb1, Slc38a1, Lgals1, Add3, Serinc5, Ubc, Gng12, Ralgds, Gbp10, Arpc1b, Usp22, Bcas1, Ankrd13a, Hnrnpdl, Tubb6,
Ppp1r18, Oga, Jun, Fth1, Ncapd2, Atp6-ps, P2rx7, Frmd8, Gna13, Psmd1, Hspg2, Hip1r, Polr2a, Ptpre, Fam219a, Crmp1, Gfra1, Eif4a-ps4, Pik3r1, Eno1, Ppp1r14b, mt-Nd6, Dynlt1b, Hap1, Tpt1,
Dclk2, Dpysl3, Cntn1, Ppfibp1, Ppp1r15a, Gm43302, Sema6a, Cyb5r3, Cfl1, mt-Nd1, Tbc1d1, Hnrnpd, Pcdhgc3, Mlf2, Gpc1, Moxd1, Timp2, Smarcc1, Kcnd2, Psmb7, Hmga1b, Syt4, Fosb, Cnp, Dner,
Xpnpep1, Atp1b2, Clip2, Prdx6, Lyz2, Atcay, Rtn4, Sulf2, Tcp1, Jund, Tpi1, Ajap1, Gpr17, Bcl2l1, Rasgrf1, Nova1, Kpna2rt, Gas6, Vdac2, Plxnd1, Ddx3x, Ildr2, Cd63, Ccn1, Rab2a,
Samd8, Fyn, Rps2-ps10, Igsf8, Mmp14, Clic1, Tmem245, Mpzl1, Irgm1, Scfd2, Eef1a2, Tmsb10, Tgtp1, Hnrnpa1, Lmna, Rbm3, Ddx5, Kif13a, Ldha, Mobp, Kap, Kctd3, Capn5, Gap43, Tnfrsf1a,
Cnbp, Tuba1b, Sdc3, Plat, Nlgn2, Cdkn1a, Enpp2, Gapdh, Hnrnpa0, Ftl1, Nt5e, Traf4, Pgam1, Tmem255a, Ybx1, Nptx2, Fscn1, Sgk1, Abhd2, Actg1, Tanc1, Atp6v0a2, Gm29216, Ermp1, Cd74,
Xylt1, Dhx9, Uba1, S100a1, Id2, Plk2, Ostf1, Asrgl1, Susd4, Map1b, Eps8, Gpi1, Prpf8, Vat1l, Tubb4a, Sf1, Pgk1, Eif4a1, Hnrnpul1, Rab6a, Npm1, Actr3, Lgmn, Atp6v0a1, Supt6,
Mki67, Kcnip1, Pstpip2, Slc6a6, Slc25a25, Tgfa, Nap1l1, Gars1, Mapk6, Ncor2, Pithd1, Rrm2, Vdac1, Ube2d3, Hmgb2, Snrnp200, Smoc1, Gbp2, Sf3b1, Gprasp1, Lmtk2, Plp1, Nkain1, Lsamp, Ctss,
Olig2, Mcam, Nebl, Atp5f1b, Gbp4, Sox10, Arpc2, Phldb1, Sdc1, Tgm2, Itga7, Galnt16, Prrx1, Idh3a, Hmgb3, Gng3, Adgrg1, Ppp2r2a, Mras, Hcfc1, Rps3a1, H1f0, Pfkp, Hmox1, Stat3,
Atp1a1, Fos, Scarb1, B2m, Tmpo, mt-Nd2, Fam20b, Ednrb, Cxcl14, Tnks, Cct8, Eif4e, Abtb2, Aplp1, Pkm, Nfasc, Hnrnpa3, Hnrnpk, Scg2, Phlda1, Mbp, Col18a1, Gdi1, Serpina3n, Pnlip,
Arl5a, mt-Co1, Tubb5, Usp24, Chst11, Gm28661, Eif4g2, Ccnd1, Cdc42se2, Basp1, Myh10, Shisa7, mt-Cytb, Apod, Rad21, Gpx3, Cdc42se1, H3f3b, Sbno2, Glce, Camsap2, mt-Nd5, Nras, Tpm3, Nsg2,
Megf6, Cirbp, Fip1l1, Hmga2, Reep1, Rrm1, Bmp1, Midn, Got2, Dazap2, Tgtp2, Gm2a, Aldoa, Gatad2a, Picalm, Ppp1r16b, Csde1, Lrrc59, mt-Co2, Vezf1, Rbbp4, Tshz2, Lypla2, Cttn, Zfp36l2,
Pak3, Tkt, Gab1, Etv6, Arpc1a, Prune2, Cdkn2a, Brinp1, Pdgfra, Vgf, Il1rap, Lpcat1, Hspa8, Arpc5, Atp1a3, Eno1b, Camk2b, Pttg1ip, Adamts1, Chn2, Hsp90aa1, Bpnt2, Vim, Gm10182, Bhlhe40,
Dnajc5, Traf6, Ptma, Cryl1, Slc1a1, Sox6, Col16a1, Cldn11, Nav3, Cct2, Riok3, Cd44, Sh3gl3, Nploc4, Tpm1, Mt2, Coro1c, Gm10052, Eif5a, Bzw2, Rps18-ps6, Arl6ip1, Cyfip2, Parvb, Chd4,
Sv2c, Arhgap35, Ccnb1, Pcbp4, Irf8, Rapgef1, Gm5641, Gm7336, Itga8, Ppp2r1a, Tub, Tomm20, Gnb1, Gsk3b, Gm4735, Gsn, Sh3pxd2a, Erbb3, Sh3kbp1, Cadm2, Cltc, Eif2s3x, Pafah1b1, Brinp3
